Set: CPC006 SKM1 6H-as605240-10.0
Species: Homo sapiens
Database: Enrichr library LINCS L1000 Chem Pert
Set type: genes differentially expressed after treatment with a drug or compound
Resource: https://clue.io/

Up-regulated or higher (86):
ACP5, ADARB1, ADH5, AKAP13, AKR7A2, ALDH6A1, ALOX5AP, ANAPC5, ANKRD10, ANXA9, APOE, ARSD, ASB4, ATP6V0E1, BAX, BCAS3, BCLAF1, BTN3A3, CALM1, CALU, CAMK2B, CCNA2, CCND2, CDC27, CDK2AP1,
CIB2, CLEC4A, COPZ1, CPN1, CRH, CSF3R, DCAF11, DCTD, DHRS3, DMRT1, DNAH6, DPH5, DSC2, DST, EI24, ELK1, ELOC, EPN2, ESD, ETHE1, ETV2, F7, FAM182B, FBXO38, GAB2,
GNAI2, GPER1, HECA, HMX1, HOXC5, HRH4, HS2ST1, HSPA13, ICAM2, IDH3A, IFT122, IGF2BP2, IPO9, KCNJ5, KLHL20, LINC03124, NCAPD2, NOP14-AS1, NRP2, ODAD2, OGT, P2RY14, P2RY2, PIGH, PLEKHM1,
PPP1R17, PPP1R7, PRDM16, PRPH, PTPRF, RBCK1, SUGCT, TCP11L1, TJAP1, VCAM1, ZNF365

Down-regulated or lower (107):
- TGM1 (transglutaminase 1)
- HDAC6 (histone deacetylase 6)
- BCLAF1 (BCL2 associated transcription factor 1)
- ZSCAN12 (zinc finger and SCAN domain containing 12)
- GART (phosphoribosylglycinamide formyltransferase, phosphoribosylglycinamide synthetase, phosphoribosylaminoimidazole synthetase)
- COBLL1 (cordon-bleu WH2 repeat protein like 1)
- SERPINA6 (serpin family A member 6)
- FHL1 (four and a half LIM domains 1)
- PMAIP1 (phorbol-12-myristate-13-acetate-induced protein 1)
- LHX1 (LIM homeobox 1)
- TNIP1 (TNFAIP3 interacting protein 1)
- BCAT1 (branched chain amino acid transaminase 1)
- SESN1 (sestrin 1)
- PRKCH (protein kinase C eta)
- LAMA3 (laminin subunit alpha 3)
- SH3BP5 (SH3 domain binding protein 5)
- FOXO1 (forkhead box O1)
- GNAT1 (G protein subunit alpha transducin 1)
- EXTL3 (exostosin like glycosyltransferase 3)
- FNBP1 (formin binding protein 1)
- TESK1 (testis associated actin remodelling kinase 1)
- EPB41L2 (erythrocyte membrane protein band 4.1 like 2)
- DRAP1 (DR1 associated protein 1)
- KAT7 (lysine acetyltransferase 7)
- ALX3 (ALX homeobox 3)
- KRIT1 (KRIT1 ankyrin repeat containing)
- GAR1 (GAR1 ribonucleoprotein)
- CDC40 (cell division cycle 40)
- GZMB (granzyme B)
- ADRB2 (adrenoceptor beta 2)
- MRPL19 (mitochondrial ribosomal protein L19)
- HGFAC (HGF activator)
- RFX5 (regulatory factor X5)
- PSMG1 (proteasome assembly chaperone 1)
- DICER1 (dicer 1, ribonuclease III)
- AIP (AHR interacting HSP90 co-chaperone)
- DDX18 (DEAD-box helicase 18)
- NRG1 (neuregulin 1)
- DOC2B (double C2 domain beta)
- EED (embryonic ectoderm development)
- FUBP3 (far upstream element binding protein 3)
- KHDRBS3 (KH RNA binding domain containing, signal transduction associated 3)
- APBB2 (amyloid beta precursor protein binding family B member 2)
- GRM2 (glutamate metabotropic receptor 2)
- NIPSNAP2 (nipsnap homolog 2)
- KCNH4 (potassium voltage-gated channel subfamily H member 4)
- CCL5 (C-C motif chemokine ligand 5)
- URI1 (URI1 prefoldin like chaperone)
- AGFG2 (ArfGAP with FG repeats 2)
- HLA-DRA (major histocompatibility complex, class II, DR alpha)
- RAB11FIP2 (RAB11 family interacting protein 2)
- CPNE6 (copine 6)
- ADRB3 (adrenoceptor beta 3)
- FAH (fumarylacetoacetate hydrolase)
- RXYLT1 (ribitol xylosyltransferase 1)
- DPP6 (dipeptidyl peptidase like 6)
- CHMP4A (charged multivesicular body protein 4A)
- NR0B1 (nuclear receptor subfamily 0 group B member 1)
- CHAT (choline O-acetyltransferase)
- ARHGEF6 (Rac/Cdc42 guanine nucleotide exchange factor 6)
- NRAS (NRAS proto-oncogene, GTPase)
- CACNB2 (calcium voltage-gated channel auxiliary subunit beta 2)
- GH1 (growth hormone 1)
- TIMM9 (translocase of inner mitochondrial membrane 9)
- DYNC1I1 (dynein cytoplasmic 1 intermediate chain 1)
- TNFRSF25 (TNF receptor superfamily member 25)
- AGFG1 (ArfGAP with FG repeats 1)
- SMNDC1 (survival motor neuron domain containing 1)
- CLPTM1 (CLPTM1 regulator of GABA type A receptor forward trafficking)
- ALDH3A2 (aldehyde dehydrogenase 3 family member A2)
- ABHD2 (abhydrolase domain containing 2, acylglycerol lipase)
- FOLR1 (folate receptor alpha)
- CPOX (coproporphyrinogen oxidase)
- COG7 (component of oligomeric golgi complex 7)
- CTAG2 (cancer/testis antigen 2)
- BAIAP2 (BAR/IMD domain containing adaptor protein 2)
- G6PC2 (glucose-6-phosphatase catalytic subunit 2)
- FN1 (fibronectin 1)
- JPT2 (Jupiter microtubule associated homolog 2)
- KCNQ3 (potassium voltage-gated channel subfamily Q member 3)
- PRAF2 (PRA1 domain family member 2)
- FAM149B1 (family with sequence similarity 149 member B1)
- ETF1 (eukaryotic translation termination factor 1)
- BCL7A (BAF chromatin remodeling complex subunit BCL7A)
- SUPV3L1 (Suv3 like RNA helicase)
- XBP1 (X-box binding protein 1)
- ATXN10 (ataxin 10)
- CLCNKB (chloride voltage-gated channel Kb)
- CA4 (carbonic anhydrase 4)
- EXOC6B (exocyst complex component 6B)
- GABRE (gamma-aminobutyric acid type A receptor subunit epsilon)
- XRCC4 (X-ray repair cross complementing 4)
- ZYX (zyxin)
- MELK (maternal embryonic leucine zipper kinase)
- CHMP6 (charged multivesicular body protein 6)
- SPEN (spen family transcriptional repressor)
- ACOT9 (acyl-CoA thioesterase 9)
- H2BC8 (H2B clustered histone 8)
- CD84 (CD84 molecule)
- MSH6 (mutS homolog 6)
- GNA11 (G protein subunit alpha 11)
- PRY (PTPN13 like Y-linked)
- ARHGAP25 (Rho GTPase activating protein 25)
- ARHGAP35 (Rho GTPase activating protein 35)
- EHMT1 (euchromatic histone lysine methyltransferase 1)
- HOXA10 (homeobox A10)
- AIF1 (allograft inflammatory factor 1)
